GSE207582 2 V 1 TESTOSTERONE MOUSE
Mus musculus, Enrichr library RummaGEO DrugPerturbations 2025

Study: GSE207582
Set type: genes differentially expressed after treatment with a drug or compound
Resource: https://rummageo.com/

Up-regulated or higher (1151):
Cirsr, Vps11, H6pd, Akt2, Mxi1, Pamr1, Nubpl, Etv6, Mthfsd, Tspan12, Neu2, Dmtn, ADH1C, ZNF395, Igbp1, Lmnb1, N4bp2l1, Suv39h1, Cav2, Caprin2, Abhd4, Pdcl3, Tmprss2, Tnfrsf13b, Runx1,
Slc4a7, Emp2, Nobox, Atp6v1g2, Gpank1, Inpp5d, Prkar1a, Lpar6, Cytip, Mrpl24, Sfxn4, Grb7, Alcam, Cadps, Acadl, Trappc12, Tyrobp, Hpx, Numa1, Sphk1, Strip1, Sfswap, Psmb10, Hoxa10, Ddx59,
Etfbkmt, Rbm22, Cyp4v3, Acss1, Nr1d1, Hp1bp3, Zfand5, Tnfrsf1a, Vezf1, Saxo6, Sltm, Sugt1, Bri3, Ift88, Kcnk5, Lrwd1, Zfp219, Ncf4, Pabpc1, Wwp2, Chmp3, Zbtb12, Adck5, Brms1, Mims2,
Tmx4, Ahr, Pcnt, Cxadr, Epb41l4b, Smim30, Atp1b2, Lgr4, Spop, Tec, Abca1, Map3k20, Hdac6, Plb1, Coro1b, Gpr160, Pbxip1, Arhgap6, Ptpra, Gsap, Hmgn2, Rxrb, Samhd1, Camk1, Eif1b,
Tmem123, Slc6a8, Nsmce1, Spns2, Ccdc9, Dnajb6, Larp7, Stradb, Pts, Champ1, Dusp16, Snx6, Amot, Setd5, Trdmt1, Nav2, Cbx6, Arl6ip1, Cldn8, Hdac3, Tmem140, Selenow, Ccn3, Cd300lf, Mkrn1,
Acss3, U2af2, Phldb3, Hmgb1, Dhx35, Cracr2b, Stard4, Mepce, Rfc3, Tgif1, Hadhb, Il2rg, Adgrf4, Smg6, Pik3r2, Ehmt2, Lins1, Asb4, Zbtb14, Dpp4, Lsm3, Yy1, Pik3ip1, Idh3b, Prune1,
Klhdc7a, Fam229b, Akirin2, Zmym3, Dync2li1, Mef2d, Crebrf, Nqo2, Fgfr2, Vsig10, Rcbtb2, Arl13b, Nek5, Dnajc2, Erbb2, Marcks, Zfp414, Tprg1l, Polr2m, KIAA0586, Ints12, Add2, Trp53rkb, Dnah11, Cct4,
Specc1l, Tmem44, Il6ra, Gulp1, Rpl22, Nfkb2, Eepd1, Cryz, Ing5, Abcc3, Reps2, Prickle1, Khdrbs1, Sri, Upk1b, Prkab2, Irf2bpl, Bphl, Nono, Nup85, Batf3, Src, Derpc, Acvr1b, Syf2,
Acap2, Fes, Tstd1, Tpbg, Shisa5, Id2, Lipc, Rnf39, Cxcl16, Kifap3, Arhgap25, Atxn7l3b, Mbnl1, Nedd4l, Zfp36l1, Bex2, Lrrc4, Gnai2, Nsmce4a, Fabp5, Rac1, Zfp827, Ifit2, Pacs1, Rab17,
Lcp1, Akap8l, Hfe, Pglyrp4, Sap130, Scnn1b, Efna1, Rtn4, Lrrc49, Tbc1d32, Cd52, Raly, Cables1, Lmo7, Slc40a1, Ap5z1, Sec24b, Klf13, Vill, Cotl1, Zmynd11, Cab39, Man2c1, Slc26a1, Ptprj,
Tmem64, Trim16, Mocs1, Plekhh1, Hoxa13, Dtnbp1, Fn3k, Ripk4, Cracr2a, Sms, Eif4h, Naa35, Grhl1, Nup62, Agfg2, Mindy1, Pold3, Vps13d, Pfdn1, Tmpo, Irf2bp2, Vangl1, Haus1, Tjp2, Ccdc163,
Fam13a, S100a11, Tcp11l2, Tns2, Dcdc2a, Rdm1, Tmem86a, Lcmt1, Gas6, KIAA0930, Smyd3, St3gal3, Lama5, Ca2, Fam3c, Stau1, Cdkn1b, Timp2, Spns1, Smad5, Rhog, Large1, Npm1, Kcnu1, Mettl27,
Atg10, Matr3, Csf3r, Mvb12b, Fermt1, Ostf1, Slc16a11, Zfp608, Trim8, Anapc11, Ip6k1, Thap3, Cept1, Rab35, Poldip3, Gprasp1, Rnf128, Rhbdl3, Shroom3, Gstt1, Hnrnpr, Fibp, Pdcd5, Tlr4, Zfp639,
Bex3, Cnot12, Tanc1, Gins4, Fzd7, Hck, Clic6, Cd3g, Cbr4, Limk2, Ypel3, Rgs10, Endov, ZNF362, Cep89, Spice1, C1qb, Lrrc31, Pdp1, Irf2bp1, Wdr31, Reep4, Wwc1, Use1, Itgb4,
Sh2d4a, Ms4a7, Specc1, Mical2, Foxo4, Tnik, Ccdc3, Itprip, Mrps9, Aim2, Hspa2, Tgfb2, Add1, Rxylt1, Umps, Gps2, Cutc, C2cd5, Enc1, Resf1, Arl6, Cbx7, Fbxl5, Mrm1, Dctn4,
Trim31, Kif3a, Laptm5, Rpap3, Ubtf, Nt5c3b, Glul, Lrrc61, Znrf1, Bcl2l11, Ski, Mllt6, Arhgef26, Arhgap18, Naa60, Rasa2, Epn2, Fbxw9, Ctdsp1, Slc43a2, Krt23, Lcp2, Mr1, Agap1, Phf23,
L3mbtl3, Slc29a1, Zc3h3, Slc18a1, Ttll10, Ripor3, Smim3, Zranb1, Ctsl, Fam98c, Prr15l, Dek, Ppp2r5a, Slc15a4, Prss8, Cap1, Rras, Phlpp1, Prxl2c, Khnyn, Hmces, Rbm34, Jun, Krt17, Dnajc12, Rap1b,
Tspan8, Maoa, Lnx1, Rev3l, Ddx52, Zmat1, Pttg1, Tifab, Frg1, Aplf, Nr3c2, Ulk1, Comt, Lancl1, Fbxo31, Dnajc8, Nme5, Thap4, Map1lc3a, Cpm, Sqor, Exosc8, Smim5, Cttn, Orai2,
Gpat4, Pced1b, B4galt4, Katnip, Rassf5, Nsmf, Eps8l2, Sardh, Fbxl4, Rap1gap2, Arl4c, Jade2, Cwc27, Fbh1, Pck2, Trp53bp1, Natd1, Slc8b1, Pcmtd2, Arpc2, Cdk10, Cradd, Cyp19a1, Gadd45b, Dab2ip,
Zfp704, Vav1, Tef, Chmp1a, Kctd21, Ift38, Ubxn11, Calm2, Limd2, Snapc2, Degs1, Snx33, Nicn1, Oard1, Mdfic, Psmd10, Orc3, Trmt44, Slc49a4, Rab43, Trim65, Tmem45a, Marchf2, Asxl1, Ephx1,
Chodl, Ptk2b, Iqck, Slc25a36, Elfn1, Sap30bp, Ppp1r1b, Pld2, Inpp5e, Pygb, Noxa1, Atp5if1, Arhgap19, Sp100, Bex4, Noxo1, Fnta, Nr1d2, Bbs2, Rtel1, Chmp2b, Mpzl1, Vps41, Cyld, Tgfa,
Pds5b, Nsun6, Map3k1, Lgmn, Hgsnat, Thra, Mgst3, Fut9, Dbndd2, Casp6, 2900026A02Rik, Arhgef4, Ppp2cb, Cipc, Ccdc122, Relb, Plscr2, Zfp202, Dapp1, Crtc3, Cstf1, Sgsh, Nelfb, Per3, DYNLT2,
Rp9, Anxa4, Klc4, Trak1, Fbxo36, Ubxn6, Slc15a3, Bspry, Fbxo10, Tacc2, Fam124a, Rab32, Myg1, Rnasel, Spg21, Dach2, Stk24, Manba, Aplp2, Arhgef3, Cep70, Midn, Pkp4, Taf1b, Psmb8,
Gmpr, Lrriq1, Mul1, Nsmaf, Txndc16, Lsm11, Smurf1, Aif1, Wdr82, Atg4b, Tbl1xr1, Dnttip2, Pde2a, Pctp, Npb, Kif21b, Chchd6, Heca, Cxcl17, Radx, Vps26a, Ptpn22, Crip2, Fam234a, Surf1,
Atf7, Ccdc90b, Rap1gap, KIAA2012, Pou6f1, Gcnt2, Wdr45, Wrnip1, Hmgn1, Swap70, Ccrl2, Asap1, Nectin4, Mcm6, Cgn, Med4, Ssrp1, Per2, Kansl3, Slc38a3, Zfp740, Fbxw2, Prmt2, Gpr39, Rwdd3,
Ddo, Sh2b1, Reep3, Irf1, Maf1, Mapk12, Sdha, Tmem40, Zfp598, Ehd4, Sik1, Sh3bgrl, Armc10, CYP2F1, Csnk1e, Maml2, Chtop, Spsb1, Plscr3, Eef2k, Dsc1, Hacl1, Nanos1, Spint1, Astn2,
Adprm, Capg, Alpk1, Ccni, Dync2i2, Hycc1, Nfib, Tcof1, Fam237b, Trp53inp1, Pcbp2, Fam168b, Ptgr1, Ppt1, Crebl2, Ctss, Rdh10, Dis3l2, Cenpb, Numb, Ngef, TPD52L3, Tbc1d24, Sh3bgrl2, Bcas3,
Foxo3, Snx12, Casp9, Ypel1, Lemd2, Ldb1, Sdr9c7, Tecpr1, Odam, Psme2, Spart, Dapk1, Gns, Flot1, Acvr2b, Tbc1d17, Ddx41, Adipor1, Etfa, Zhx2, Ncoa3, Nsmce2, Anapc2, Rasgef1b, Jag1,
Zdhhc1, Wipf2, Eea1, Map2, Lbh, Ptpn18, Acvr2a, Clcn6, Wbp2, Rin2, Ccdc112, Rprd2, Ctsw, Bzw2, Ccser1, Prr5, Cdc14a, Pcif1, Mta1, Cnih4, Rnf13, Slc41a1, Alox12, Secisbp2l, Sgpl1,
Tmem164, Socs2, Immp2l, Nop53, Cdkn1c, Rnf145, Gata3, Trmt2b, Stat4, Tax1bp1, Aopep, Sfxn3, Usp43, Map4k3, Lmbr1l, Tmem43, Hadh, Snx2, Erich2, Prkab1, Aig1, Fosl2, Cracdl, Ankrd42, Dbp,
Sowahb, Sart3, Thumpd1, Sidt1, Pan3, Cdc42ep4, KIAA1217, Ids, Pdxk, Tgfbr3, Add3, Nudt16, Slc26a8, Wls, Slc25a20, Mapk3, Gprasp3, Tmem9, Ctsa, Pnpla7, Rtcb, Chl1, Fem1c, Enpp1, Trp53,
Ankrd27, Spa17, Tspan9, Scnn1g, Hdgf, Itpr1, Atmin, Slu7, Cuedc1, Mbp, Grk4, Chd3, Tomm20, Plrg1, Eif3e, Plcg2, Cdc42ep1, Dguok, Rnd2, Apobec1, Gabbr1, Plk2, Evpl, Commd10, Trnau1ap,
Sorl1, Gab1, Klf6, Gpr146, Bcl2l14, Calcoco1, Daglb, Rbpms, ZNF444, Ddx47, Atg14, Acin1, Bnip3l, Tfeb, Dctn2, Traf2, Klf8, Elac1, Rere, Fam107b, Plxdc1, Smarcd1, Ccdc34, Tnfsf12, Rab11fip2,
Rubcn, Recql5, Rabgef1, Edar, Rassf7, Vtcn1, Fmo2, Ift57, Zbtb39, Hoxb9, Mapkapk2, Dennd1c, Carmil3, Selenoh, Homer2, Amigo2, Plekha6, Wasf2, Dzank1, Rassf9, Edn1, Rab5b, Adgrg1, Efhd2, Mutyh,
Arid5a, Tmco4, Fnip2, Wbp11, Arpc1b, Ccdc148, Ywhaz, Nub1, Inpp5k, Tmem98, Pde8b, Ccndbp1, Dipk2a, Cxxc5, Nagpa, Pard6b, Kifc3, Dazap2, Sun2, Clstn1, Rab27b, Cpeb2, Il17rd, Six4, Ctnnal1,
Gar1, Rarg, Ets2, Fam76a, Klhl24, Crtam, Cant1, Rassf10, Emd, Epsti1, Ppa2, Zfp821, Hat1, Otud1, Zfp512, Mark2, Fam234b, Lrch1, Mtx2, Foxq1, Selenop, Dnaja2, Pink1, Rasgef1a, Hnrnpa0,
Ccdc71, Unc93b1, Urm1, Mycl, Slc38a7, Fggy, Ank2, Ten1, Slc9a9, Haus5, Gnb1l, Il15, Prpf40b, Nfya, Ca8, Cul1, Kiz, Socs5, Arfgap2, Mcc, Inhbb, Lrguk, Fancc, Spmip11, Bik,
Ghrl, Psme1, Eif3h, Capn15, Zfp467, Echdc2, Lasp1, Cnot10, Lgals3, Czib, Mpzl2, Patz1, Nhlrc2, Adgrg7, Dnase2a, Hoxd10, Abhd17c, Cldn4, Arfrp1, Gpt2, Mbd2, Crym, Zfp629, Zbtb4, Sema6a,
Ube2r2, Retreg2, Pex3, Esr1, Cry2, Parl, Ctsh, Acadm, Klhdc8b, Nhsl3, Tspan15, Stard3nl, Cd24a, Pbx1, Polr1c, Cnbp, Ccdc14, Rad18, Prkar2b, Krt19, Entrep1, Arrb2, Ezh1, Stx6, Spry1,
Ctc1, Nfkbiz, Ssbp3, Slc16a2, Asb3, Foxo1, Hdac8, Blnk, Cirbp, Coq8a, Dync2i1, Ctsb, Naf1, Mmp15, Metrnl, Mtmr3, Ldaf1, Renbp, Tmem106a, Ptp4a2, Pdlim5, Rnf220, Dync1i2, Tab2, Dhrs3,
Map1lc3b, Vps28, Cnp, APOBEC3H, Ctdsp2, Brme1, Ctps2, Jam2, Foxk1, Mycbp2, Hpse2, Hexb, Strip2, Vps26b, Mgme1, Otud5, Rnf43, Acadvl, Capsl, Snw1, Tspan7, Bclaf3, Kdm3b, Foxj2, Ift80,
Plekhm1, Btbd8, Cxcr5, Ift81, Zdhhc9, Cnnm3, Tifa, Zfand1, Pllp, Desi1, Cfap20, Nbl1, Epb41l1, Stxbp6, Itgb6, Adss2, Rbm5, Tcea2, Tbc1d10b, Pskh1, Rorc, Elf4, Mal2, Dtx3, Sema6c, Cd3e,
Rad52, HLA-DQA1, Tbc1d5, Nemp1, Tmem131l, Cd244a, Rela, Gigyf1, Ccdc82, Tbc1d25, Dnmt3a, Sord, Tsc22d4, Sirt3, Anp32b, Dennd2d, Enox2, Pdzd4, Cspg5, Hus1, Lmbrd1, Zfp622, Fam151b, Rnaseh2a, Xpr1,
Mrtfb, Appl2, Fzd4, Nab2, Cntnap2, Itm2b, Sdc4, Pspc1, Tmem127, Ano4, Stoml1, Cblc, Gpr157, Clic1, Cd7, Cpne8, Rtf2, Cd74, Tceanc2, Ppp1r9b, Xpc, Sptlc3, Pnck, F11r, Metap1d,
Mvp, Ubl7, Tmem63a, Hebp2, Cyp2s1, Drc3, Junb, Lpcat2, Pik3cg, Sash1, Arrdc1, Snx5, Slc16a13, Sytl3, Ubr7, Slc37a2, Pgcka1, Vopp1, Sbds, Kcnk13, Nucleolin, Slc25a45, Carhsp1, Mylip, Ipo13,
Mrpl23, Stat6, Myo1f, Klf7, Mtus1, Cish, Kctd20, Wdr19, Chkb, Gabarapl1, Bace2, Gtf2i, Cyb5r3, Evl, Hgs, Prelid2, Zfp277, Tax1bp3, Hscb, Mapk14, Lyzl4, Wee1, Stard3, Elf3

Down-regulated or lower (1158):
A3galt2 Aacs Aars1 Aass Abca5 Abca7 Abcb10 Abcb6 Abcb7 Abcc4 Abcd3 Abce1 Abcf2 Abhd13 Abhd3 Abl2 Abo Abraxas2 Acaa2 Acad11 Acat1 Acbd5 Ace Acly Acot11
Acot6 Acot7 Acox1 Acox3 Acrbp Acsl4 Acvr1 Acy1 Adcy6 Adi1 Adk Afap1l2 Agpat3 Agr2 Agtpbp1 Agxt2 Ahcy Ahcyl2 Aifm1 Ajm1 Ak4 Akap13 Aldh18a1 Aldh1l2 Aldh6a1
Aldh7a1 Alg12 Alg3 Alg5 Alpl Amigo3 Amt Angpt2 Ank Ankdd1a Ankfn1 Ankle2 Ankrd10 Ankrd13a Ankrd13b Ankrd22 Ano6 Anxa1 Anxa2 Anxa6 Ap2a2 Ap3m1 Ap3s1 Ap4b1 Ap5b1
Apoa2 Apof Aqp8 Arcn1 Arf4 Arfgap1 Arfgap3 Arfgef2 Arfgef3 Arfip2 Arg2 Arhgdig Arhgef19 Arid2 Arid3a Arl1 Arl5a Armcx3 Arsb Asb11 Ascc3 Asl Asns Asph Asrgl1
Atf4 Atg4a Atg5 Atg9b Atp13a1 Atp13a3 Atp1a1 Atp1b3 Atp2a2 Atp5mc1 Atp6ap1 Atp6v0a1 Atp6v0a2 Atp6v1c2 Atp7b Atp8b1 Auh Auts2 Azgp1 B2m B3galnt2 B4galnt1 B4galnt3 B4galt6 B4galt7
Baiap2l1 Bbln Bcl2l2 Bdh1 Becn1 Bet1 Bet1l Birc6 Bltp3b Blzf1 Bmp7 Bmpr1b Bnip1 Bnipl Bop1 Bpnt1 Brms1l Bscl2 Bsg Btbd3 Btg2 C1galt1 C1galt1c1 C1qtnf12 C2cd2
C2cd4a Cab39l Cacna1i Cacnb3 Cad Cadps2 Caln1 Calr Canx Card14 Cbs Ccbe1 Ccdc127 Ccdc167 Ccdc92 Ccdc92b Ccdc93 Ccnd3 Ccno Ccnt2 Cd151 Cd28 Cd320 Cdc25a Cdc37l1
Cdc42se2 Cdc50a Cdc7 Cdk18 Cdk7 Cdkl2 Cdr2 Cdv3 Cecr2 Cela1 Cenpc1 Cep68 Cep76 Cers4 Cgref1 Cgrrf1 Chac2 Chd9 Chid1 Chp1 Chpf2 Chrnb2 Chrnb3 Chrnb4 Chst12
Chst13 Chuk Cib3 Cib4 Cilk1 Cimip2c Cited2 Clcn3 Cldn23 Clic3 Clint1 Cln5 Clptm1l Cltc Cmpk1 Cmpk2 Cmtm4 Cnih1 Cnot11 Cnst Cog1 Cog5 Cog6 Col6a3 Copa
Copb1 Copb2 Cope Copg1 Copz2 Coro1c Cpeb4 Cpne5 Crabp1 Creb3l1 Creb3l2 Creb3l4 Creld2 Crlf1 Crtac1 Cry1 Crybg2 Csad Cth Cthrc1 Ctif Ctnnbip1 Cul4a Cxxc4 Cyp20a1
Cyp4b1 Cyp51 Cystm1 D630045J12Rik Daam1 Dach1 Dact1 Dbt Dcaf4 Dclk3 Dclre1b Dcxr Ddb1 Ddit4 Ddost Ddx11 Ddx19b Ddx55 DEFB115 DEFB116 Dennd3 Depdc5 Dera Derl2 Derl3
Dgka Dhcr7 Dhrs1 Dhtkd1 Dhx16 Dhx57 Disc1 Dlgap3 Dmxl1 Dnaaf3 Dnajb11 Dnajb14 Dnajc1 Dnajc16 Dnajc3 Dnase1l2 Dner Doc2b Dpf1 Dpp3 Dusp23 Dusp3 Dync1i1 E2f1 E2f2
Edem1 Edem2 Edem3 Edn2 Eef1akmt3 Eef1g Efcab5 Efna3 Efr3b Efs Ehhadh Eif2ak3 Eif2b1 Eif2d Eif3l Eif4ebp1 Eif4g1 Elf5 Elp2 Emc7 Emc8 Eml5 Eml6 Enpp3 Entpd7
Entrep2 Epb41 Epg5 Epha4 Ephb6 Eppin Eprs1 Erbb4 Ergic1 Ergic2 Erlec1 Erlin1 Ero1a Ero1b Erp29 Erp44 Ewsr1 Exoc7 Extl2 Eya3 Fah Fam114a1 Fam120c Fam149a Fam162a
Fam184a Fam186a Fam20c Fam53c Fam91a1 Fam98a Farp2 Fat1 Fbf1 Fbxl18 Fbxo9 Fcamr Fchsd2 Fdps Fen1 Fgfbp1 Ficd Fkbp11 Fkbp2 Fkbp5 Fkbp9 Flrt3 Fndc3a Fndc3b Foxk2
Foxred2 Fpgs Fuca1 Fxyd3 Fzd5 G6pc2 Gale Galns Galnt17 Galnt18 Galnt4 Galr2 Ganab Gars1 Gatb Gatc Gbf1 Gcat Gcdh Gchfr Gclc Gcn1 Gfpt1 Gfral Gfus
Gga2 Ggcx Ggt6 Ggta1 Gid8 Gjb2 Gjb3 Gk5 Glb1 Glg1 Cycs Gmfb Gmppa Gmppb Gnas Gnat2 Gnmt Gnpnat1 Gnptab Golga1 Golga3 Golga5 Golgb1 Golt1b Gorasp1
Gorasp2 Gosr2 Gpatch2 Gper1 Gphr Gpr180 Gpr75 Gpr83 Gpx3 Gramd1a Gramd2a Grhl2 Grik2 Gsdme Gstk1 Gtf2h1 Gusb Gsr Gzf1 H13 H1f0 Habp4 Hacd2 Hapln4 Hcfc2
Hdac9 Hdlbp Heatr4 Helz Herc2 Herpud1 Hexim1 Hid1 Hif3a Higd1a Hk2 Hmgcl Hmgcr Hmgn3 Hnrnpa2b1 Hnrnpa3 Hoga1 Homer1 Hook1 Hoxb13 Hps1 Hrh3 Hs6st3 Hsd11b2 Hsd17b12
Hsd17b7 Hsd3b7 Hsdl2 Hsf2 Hsp90b1 Hspa13 Hspa5 Htr3a Htra2 Hus1b Hyou1 Dap Id4 Idi1 Ier3ip1 Igf2r Igfbp2 Il17rc Il1r1 Impdh1 Insig1 Ints10 Ints2 Ints3 Ip6k2
Ipo4 Ipp Ippk Iqgap2 Irak1 Irf2 Irgq Irs1 Isg20 Isoc1 Itfg1 Itpr3 Itpripl1 Ivns1abp Jmjd8 Jpt2 Jtb Kank4 Katnbl1 Kbtbd11 Kbtbd13 Kbtbd8 Kcnab3 Kcnip3 Kcnk1
Kcnk3 Kcnk6 Kdelr2 Kdelr3 Kdm5c Kdsr Kel Kif21a Klf15 Klhl42 Kmt2c Kmt5a L2hgdh Lamc2 Lancl3 Lap3 Larp1b Larp4 Lcorl Ldha Ldlr Leo1 Lgals3bp Lig3 Lman1
Lman2 Lmf1 Lpin2 Lratd1 Lrba Lrrc3b Lrrc52 Lrrc58 Lrrc59 Lrrc74b Lrrc8b Lss Lyrm9 Lysmd3 Lztr1 Lzts1 Macrod1 Maged1 Magt1 Man1a Man2b1 Manbal Manf Map3k13 Map3k21
Map3k6 Map7d1 Mapda Mapk1 Mapk13 Mapk6 Mapre3 Mars1 Mast2 Mat2a Mblac2 Mbnl3 Mbtps1 Mccc1 Mcee Mcfd2 Mctp2 Med22 Men1 Mfhas1 Mgarp Mgat5 Mia2 Mia3 Mib1
Miga1 Mlec Mlph Mlxipl Mmgt1 Mme Mmp16 Mmut Mon2 Morf4l2 Mpi Mpnd Mpp2 Mpp3 Mroh2b Mrs2 Msmb Msmo1 Mt3 Mthfd2 Mtmr10 Mtmr2 Mtmr4 Mx1 Mxd4
Myb Mycbp Mydgf Myh10 Myo1d N4bp2 Nacc1 Nadk Naglu Nans Napg Nars1 Nbas Nbeal2 Nbr1 Ncaph Ncoa1 Ncoa4 Nde1 Ndufa1 Necap1 Nek7 Nemf Nfe2l3 Nfil3
Ngly1 Ninl Nkain1 Nkiras1 Nkpd1 Nktr Nkx2-6 Nkx3-1 Nol3 Nol6 Notch3 Npc1l1 Npc2 Npdc1 Nploc4 Nras Nrg1 Nrip1 Nrip3 Nsd3 Nsmce3 Nucb1 Nucb2 Nudcd1 Nudt22
Nup93 Nvl Nxnl2 Nxpe4 Odc1 Odr4 Or51g1 Os9 Osbpl1a Osbpl5 Osgin1 Ost4 Ostn Otud3 Ovol1 P2rx2 P2rx6 P2ry2 P3h4 P4hb Pacc1 Pappa2 Papss2 Paqr3 Paqr8
Parp16 Parp8 Pcsk7 Pde1a Pdhx Pdia2 Pdia3 Pdia4 Pdia5 Pdia6 Pdlim2 Pdp2 Pdxdc1 Pdzk1 Pecr Perm1 Perp Pex11g Pfas Pfkfb2 Pfkfb4 Pgam1 Pgap2 Ggt1 Pgk1
Pgm3 Pgs1 Phc3 Phf19 Phf6 Phgdh Phkb Phykpl Pi4k2b Pi4ka Pias3 Piga Pik3c2g Pik3r3 Pirt Pitpnm2 Pkd1l3 Pkd2l1 Pkm Pknox2 Plcd1 Plch2 Plcxd2 Pld3 Plpp5
Pls1 Pls3 Pmm2 Pnpla6 Pole4 Polr3g POM121C Pomgnt2 Ppa1 Ppfia1 Ppfia3 Pphln1 Ppib Ppif Ppp5c Prdm15 Prdx4 Preb Prelid3b Prepl Prkaa1 Prkaa2 Prkar2a Prkcd Prkce
Prlr Prob1 Prom2 Prr14l Prrc1 Prrg1 Prss53 Psd4 Psip1 Psmd1 Psme4 Ptchd1 Ptgdr Ptgds Ptges Ptk2 Ptp4a1 Ptpn11 Purb Pycr1 Pycr2 Qng1 Qpctl Qsox2 Rab10
Rab11fip1 Rab11fip4 Rab1a Rab27a Rab38 Rab39b Rab3a Rab3d Rab5if Rabif Ralgapb Ralgps2 Rapgef4 Rasd1 Rbm47 Rcn1 Rccd1 Rchy1 Rcn2 Reep5 Relch Rer1 Rfng Rftn2 Rgs2
Rgs7bp Rhbdd3 Rhbdl2 Ric1 Rint1 Riok3 Rmdn2 Rmnd5a Rnf130 Rnf157 Rnf186 Rnf4 Rnft2 Rpn1 Rpn2 Rrbp1 Rrm2 Rrm2b Rsad2 Rusf1 Rwdd4a S1pr3 Samd12 Sar1a Sar1b
Saraf Sc5d Scamp1 Scap Scfd2 Scgb3a2 Scmh1 Sdf2l1 Sec11c Sec13 Sec16a Sec22b Sec22c Sec23b Sec23ip Sec24a Sec24d Sec31a Sec61a1 Sec61b Sec61g Sec63 Sel1l Selenof Selenoi
Selenok Selenos Sema3a Serf2 Serinc3 Serp1 Setdb2 Sfmbt1 Sfxn1 Sfxn2 Sgip1 Sgk1 Sgms2 Sgo1 Sgpp1 Sgsm1 Sh3bp4 Shmt1 Sike1 Sil1 Sin3b Skic3 Slc11a2 Slc12a2 Slc16a6
Slc17a9 Slc18a1 Slc19a1 Slc1a4 Slc1a5 Slc20a2 Slc22a15 Slc22a17 Slc25a17 Slc25a22 Slc25a25 Slc25a30 Slc25a32 Slc25a43 Slc25a44 Slc25a48 Slc26a4 Slc29a3 Slc2a12 Slc30a10 Slc30a4 Slc30a5 Slc30a7 Slc33a1 Slc35a2
Slc35b1 Slc35b4 Slc35c1 Slc35d2 Slc35e1 Slc35f6 Slc37a3 Slc37a4 Slc38a1 Slc38a10 Slc39a10 Slc39a11 Slc39a14 Slc39a7 Slc44a4 Slc4a4 Slc6a2 Slc6a4 Slc6a9 Slc75a1 Slc7a1 Slc7a4 Slc7a5 Slc7a6 Slc7a8
Slc9d1 Slco3a1 Smarcd3 Smg9 Smim1 Snap29 Snd1 Snorc Sntb1 Snx1 Snx13 Snx16 Socs7 Spc25 Spcs1 Spcs2 Spdef Spink1 Spink5 Spink8 Sppl2a Sptssa Sqle Srebf2 Srm
Srms Srp19 Srp72 Srpra Srprb Ss18l2 Ssr1 Ssr2 Ssr3 Ssr4 St3gal5 St6galnac4 Stat2 Stim1 Stk39 Stox2 Stt3a Stt3b Stx3 Stx5a Suco Suox Surf4 Surf6 Susd2
Svip Sybu Syndig1l Synj2 Syt10 Syt3 Syvn1 Tacr3 Tars1 Tars3 Tas1r1 Tbc1d23 Tbc1d8b Tbc1d9b Tbl2 Tbpl1 Tcaf2 Tcn2 Tdg Tead4 Tectb Tent5a Tent5c Tex10 Tfap2a
Tfdp1 Tfg Tfrc Thoc2 Thop1 Tiam2 Ticam1 Timp4 Tk1 Tkfc Tktl1 Tlcd2 Tle4 Tln2 Tm7sf2 Tm9sf1 Tmc6 Tmed10 Tmed2 Tmed3 Tmed9 Tmem117 Tmem120b Tmem139 Tmem150c
Tmem165 Tmem167 Tmem167b Tmem183a Tmem184a Tmem214 Tmem238l Tmem263 Tmem38a Tmem39a Tmem50b Tmem63b Tmem70 Tmem79 Tmem87b Tmf1 Tmprss4 Tmtc4 Tnfrsf21 Tor1b Tox3 Tpd52 Trabd Trafd1 Tram1
Trappc10 Treh Trex2 Trip11 Trp53inp2 Trpv6 Tsc22d3 Tspan14 Tspan3 Tspan5 Tspyl4 Ttc13 Ttc23l Ttc39a Ttc39c Ttc7b Ttll7 Tuba1c Tubb4b Tubg1 Tubgcp4 Tulp3 Txndc5 Uba1 Uba5
Ube2j1 Ube3c Ube4a Ubqln2 Ubr3 Ubxn4 Ubxn8 Uck2 Ucp2 Ufc1 Ufm1 Ufsp2 Uggt1 Uqcrfs1 Urb2 Uso1 Usp15 Usp16 Usp32 Usp33 Usp38 Usp49 Usp53 Usp6nl Vcp
Vegfa Vkorc1l1 Vma21 Vps13c Vsig8 Wdr59 Wdr7 Wfdc13 Wfdc3 Wfdc8 Wnk2 Xk Xpnpep1 Xpot Yipf5 Yipf6 Ykt6 Ywhah Zbtb16 Zbtb18 Zdhhc24 Zfc3h1 Zfhx2 Zfp106 Zfp354b
Zfp367 Zfp664 Zfp697 Zfyve27 ZNF25 ZNF324 ZNF791 Zscan29
